Organism: Homo sapiens
Source: Enrichr library LINCS L1000 Chem Pert
Set type: genes differentially expressed after treatment with a drug or compound
Resource: https://clue.io/

Up-regulated or higher (16):
APMAP, ARFRP1, ARHGEF17, BABAM2, BCAT1, BEND5, CIB2, CPN2, CTNNAL1, HLA-DRA, ICAM3, MBNL1, MSH6, PTK2B, SMC1A, TMEM230

Down-regulated or lower (13):
- ABR (ABR activator of RhoGEF and GTPase)
- CACNA1I (calcium voltage-gated channel subunit alpha1 I)
- CRYGB (crystallin gamma B)
- GTF3C2 (general transcription factor IIIC subunit 2)
- HNRNPH2 (heterogeneous nuclear ribonucleoprotein H2)
- LAMA1 (laminin subunit alpha 1)
- MRM1 (mitochondrial rRNA methyltransferase 1)
- PLEKHH3 (pleckstrin homology, MyTH4 and FERM domain containing H3)
- PPP1CA (protein phosphatase 1 catalytic subunit alpha)
- PRAF2 (PRA1 domain family member 2)
- PRR16 (proline rich 16)
- RELB (RELB proto-oncogene, NF-kB subunit)
- TEAD3 (TEA domain transcription factor 3)

Gene list: CPC006 HT29 6H-prl-3 inhibitor i-40.0
